# USP18

Organism: Homo sapiens
Source: Enrichr library LINCS L1000 CRISPR KO Consensus Sigs
Set type: genes differentially expressed after knockdown, knockout, mutation or overexpression of the named gene
Resource: https://maayanlab.cloud/sigcom-lincs/#/Download

Up-regulated or higher (245):
SCGB2A2, FBXL12, LRP8, ANXA1, MT1X, MAFG, WSB1, RPS27L, DEFB1, PDGFC, MT1HL1, STX3, NAV2, OSBPL9, RBM5, IFI44L, ZFC3H1, MT1G, CRK, SP110, LAP3, TES, PRRC2C, PNN, FDXR,
MSANTD2, KDM6A, MT1H, HSPA9, MTUS1, AFF1, OAS1, SASH1, AZGP1, CD55, IFIH1, CAV1, EIF2AK2, DRAM1, RABGGTB, LYPD1, IRF9, CDKN1A, MT1F, RASSF2, SERPINB2, SH3GLB1, XAF1, PIK3C2B, CRIM1,
CTSA, TMEM63A, ORM1, SLC30A1, MX1, GOLGA8A, HERC5, OAS3, IFIT1, HSPD1, HSPA6, STAT6, STS, LRP4, DOCK9, CEACAM6, CRABP2, HBEGF, TAF1D, KRT23, VTN, RBM47, AGRN, PLAAT4, LGALS3BP,
GAREM1, SGK1, MVP, CTNND1, NCF2, PLK2, FABP4, NT5E, HSPA1A, TNFRSF10B, ZYX, RUNX3, S100A11, DDX21, SCPEP1, TCN1, EZR, GPRC5A, LUC7L2, TNFRSF21, IFIT3, JMJD6, CASP7, BIRC3, IFI44,
DUSP5, PLAAT3, GCNT3, DDX60, IFI6, PLXNB2, ASAP1, DNAJA3, ISG15, GREM1, EIF1AX, BAZ1A, FGB, IRF7, HSPA4L, DKK1, MAMLD1, CA2, CCN1, ETS2, PXDN, PUDP, CXCL8, PARP12, KLF7,
TDRD12, AREG, JPT1, S100A9, SMC1A, TNFSF10, CCNL2, GAA, ACAA1, IER5, PEG10, LSM5, DNAJA1, FSCN1, CD93, SLC6A14, MT2A, NPIPA1, FNBP4, NFATC3, FHL2, EIF3A, SEC14L1, RIN2, CFI,
DAPK1, MGLL, TRIM22, TRIP6, INHBB, FOXO1, C4BPA, MET, LRRFIP1, DMXL2, SLC34A2, BATF, KRT7, MX2, STAT1, ZMAT3, HSPE1, ZNF512B, ANXA3, DTX4, PAPSS2, CCN2, MT1E, MRPL18, NFKBIA,
ALB, TMC5, SPINK1, VTCN1, KPNB1, BCAR3, GRAMD2B, CAPN2, RBMS1, IGF2R, ZNF281, GAPDH, RSAD2, OAS2, CNN3, MYO1B, GLS, GALNT6, SLC31A2, ADI1, GC, HSP90AA1, SLC35D1, PILRB, FGG,
DNMT3A, TFRC, SP100, ENAH, CYP1A1, IFI27, TIMP1, NXF1, PABPC4, DYNLT1, GADD45A, CAV2, OASL, FBXW7, RAB9A, AMOTL2, GBP1, S100A12, SAMD9, ZC3HAV1, SDC4, BST2, PHLDA1, DHCR24, HERC6,
ATF3, CITED2, HBP1, IPO13, THBS1, HMOX1, FGA, CHST15, LEPROT, PLXNA1, HK2, MXI1, KRT17, HSPH1, AHCYL1, JAK1, DDX3X, GPR137B, IFIT2, SERPINE1

Down-regulated or lower (243):
AAGAB, ABCC4, ACTA1, ADAM28, ADAMDEC1, ADAMTS1, AGTPBP1, AGTR1, AKAP7, AKT3, ALDH1A1, ALDH1A2, AMD1, ANGPT1, APOBEC3B, APPL1, ARB2A, ARHGEF9, ART3, ATP8A1, AURKB, BABAM2, BCL11A, BIRC5, CCNA2,
CCNB1IP1, CCNB2, CCR5, CD1E, CD2, CD69, CD8A, CDC20, CDH1, CENPU, CETN2, CHEK2, CHI3L2, CIT, CKAP4, COL1A2, COL6A2, COQ8A, CPA3, CPVL, CTSK, CXCL3, CXCL5, CYBA, DACH1,
DCPS, DDX3Y, DEPTOR, DET1, DHFR, DLGAP5, DLK1, DMAC2L, DNASE2, DNMT3B, DPYSL2, ECI2, EFNB2, EIF1AY, ELP5, FABP7, FAR2, FBLN5, FBXO11, FBXO3, FCER1A, FKBP3, G6PC3, GFAP, GLO1,
GNAS, GNG10, GPM6A, GPM6B, GPX3, GRIA2, GSAP, GSTT1, GUCY1A1, HBB, HEBP2, HMGB2, HMGN4, HMGN5, HPF1, ICA1, ID4, IDH2, IGFBP6, IL13RA2, IMPA2, INPP5F, IRX5, ITGAE, KDELR3,
KDM5D, KIF15, KIF20A, KLF9, KLHDC3, KLHL41, LCK, LEPR, LGR5, LOX, LRBA, LRRC17, LTF, LUM, LXN, MAP2K6, MAP3K5, MAP7, MB, MBP, ME1, MLF1, MNS1, MRPS16, MYCL,
MYH2, NAV3, NDN, NEK2, NES, NFASC, NFATC1, NFKBIE, NNMT, NPY, NQO2, NR1D2, NRCAM, NRN1, NT5DC2, NTS, NUCKS1, NUDT1, ODC1, P2RY14, PAK1, PCOLCE2, PCSK1, PDK3, PDLIM3,
PELI2, PEX7, PFN2, PHYH, PKIG, PLA2G2A, PLPP3, POLE2, PPM1H, PPP1CC, PPP2R3C, PRAME, PRIM1, PRKACB, PRMT1, PRR7, PRUNE2, PSIP1, PSRC1, PTGDS, PTK2, PTTG1, PTX3, PUF60, QPCT,
RAD23B, RCAN2, RETREG1, RMI1, RNASEH2A, RNF130, RPA3, RPS4Y1, RPS5, RPS6KC1, RTN1, SCRG1, SERPINB6, SERPINF1, SIRT5, SLC25A14, SLC26A2, SLC39A4, SLC47A1, SLN, SNX10, SORBS1, SORT1, SPARC, SPON1,
SRPX, SRSF3, SSX2IP, SYNE1, TAF15, TATDN2, TBC1D31, TECR, TENT5C, TM9SF3, TMEM158, TMEM187, TMEM231, TMEM38B, TMEM47, TNNT1, TOP2B, TPGS2, TPSAB1, TPSB2, TRMT2B, TRMT5, TSPAN13, TSPAN7, TUBA1A,
TUBB, TXNIP, TYRP1, UBE2S, UBL3, UFSP2, USP7, USP9Y, VBP1, VCAM1, XYLT1, ZBED8, ZDHHC4, ZIC1, ZNF226, ZNF274, ZNF329, ZSCAN18
